Organism: Homo sapiens
Source: Enrichr library LINCS L1000 Chem Pert
Set type: genes differentially expressed after treatment with a drug or compound
Resource: https://clue.io/

Up-regulated or higher (21):
KRT12 AOX1 HSPH1 ATRX STAMBP NR0B2 PTK2B SYNGR3 MELK ZNF586 PDGFA ITCH NREP ALDOB CEP76 BSPRY ANK1 TAFAZZIN IGHM DICER1 FUT1

Down-regulated or lower (4):
NTRK2 BABAM2 SLC2A6 PPIG

Set: CPC006 HA1E 6H-elesclomol-10.0
